Gene set: BD-40-EK64_1uM
Species: Homo sapiens
Database: Harmonizome dataset NIBR DRUG-seq U2OS MoA Box Gene Expression Profiles
Description: Dose=1uM, Terbuficin, LDL Antioxidants targeting ABCA1 (Novartis, 3084235)
Link: https://pubchem.ncbi.nlm.nih.gov/compound/3084235
Set type: drug perturbation
Association: gene-drug perturbation associations by differential expression of gene following drug perturbation
Measurement: gene expression by RNA-seq

Increased expression (1):
PPDPF

Decreased expression (22):
HPCAL1, EPC2, NPPB, UCKL1, TOP2B, GBA2, RYK, ZCCHC17, PLPP4, HELZ, GLG1, BNIP1, PLEKHG2, CHPT1, ARHGEF18, ZBTB20, S100A4, CDYL2, TRIM33, ATP6AP1, ZNF664, RAB3B
